Organism: Homo sapiens
Source: Enrichr library LINCS L1000 Chem Pert
Set type: genes differentially expressed after treatment with a drug or compound
Resource: https://clue.io/

Up-regulated or higher (47):
APOC1, APOE, BAG3, BHLHE40, C1QA, C1QB, C3, CD14, CD163, CHI3L1, COTL1, CTSH, DNAJA1, DNAJB1, DNAJB9, EFEMP1, FBXO11, GRB7, H2BC8, HERPUD1, HSP90AA1, HSP90B1, HSPA1A, HSPA5, HSPA6,
HSPA8, HSPB1, HSPH1, HYOU1, IGKV1-5, IGL, IGLV2-23, KCTD12, KRT5, ME1, RGS1, RGS2, SCD, SELENOW, SERPINB5, SERPING1, SERPINH1, SFN, SIK1, TGFBI, TNFSF10, TWIST1

Down-regulated or lower (52):
ADD3, ADIRF, AGTR1, AKAP12, ALB, AQP3, AREG, BIRC3, CAPN1, CCND2, CD9, CPE, CST7, CXCL12, CYTL1, DDX10, DNAJC12, DUSP6, ELK3, EPHA3, FAS, FHL1, FKBP5, FOS, FZD7,
GPM6A, GREM1, IER3, IGLL1, LOC728855, LY75, MAP7, MMP1, MMP3, MYBL1, NEBL, NPY1R, OLFM1, PCSK1, PHLDA2, PID1, PRKACB, RAP1GAP2, RNF128, SCG5, SH3BGRL, SLC17A7, SLC1A1, SNAP25, STC1,
TIPARP, TKTL1

Gene list: LJP005 MDAMB231 3H-geldanamycin-0.37
